# LJP006 SKBR3 3H-CGP-60474-3.33

Organism: Homo sapiens
Source: Enrichr library LINCS L1000 Chem Pert
Set type: genes differentially expressed after treatment with a drug or compound
Resource: https://clue.io/

Up-regulated or higher (45):
- BPHL (biphenyl hydrolase like)
- MXRA5 (matrix remodeling associated 5)
- NTS (neurotensin)
- COL3A1 (collagen type III alpha 1 chain)
- AGR2 (anterior gradient 2, protein disulphide isomerase family member)
- EID1 (EP300 interacting inhibitor of differentiation 1)
- MET (MET proto-oncogene, receptor tyrosine kinase)
- SLC39A8 (solute carrier family 39 member 8)
- ALOX5AP (arachidonate 5-lipoxygenase activating protein)
- AIF1 (allograft inflammatory factor 1)
- VWA5A (von Willebrand factor A domain containing 5A)
- LAGE3 (L antigen family member 3)
- EIF5A (eukaryotic translation initiation factor 5A)
- NQO2 (N-ribosyldihydronicotinamide:quinone dehydrogenase 2)
- SRPX (sushi repeat containing protein X-linked)
- CD47 (CD47 molecule)
- MPDZ (multiple PDZ domain crumbs cell polarity complex component)
- CTTN (cortactin)
- TOM1L1 (target of myb1 like 1 membrane trafficking protein)
- IGF1 (insulin like growth factor 1)
- GRIA2 (glutamate ionotropic receptor AMPA type subunit 2)
- PYCARD (PYD and CARD domain containing)
- FLNA (filamin A)
- NMU (neuromedin U)
- COLEC12 (collectin subfamily member 12)
- MYO1B (myosin IB)
- SEL1L3 (SEL1L family member 3)
- GALNT11 (polypeptide N-acetylgalactosaminyltransferase 11)
- ADA (adenosine deaminase)
- CLEC2B (C-type lectin domain family 2 member B)
- IFITM3 (interferon induced transmembrane protein 3)
- TMEM47 (transmembrane protein 47)
- PTGS1 (prostaglandin-endoperoxide synthase 1)
- SPATA20 (spermatogenesis associated 20)
- HIP1 (huntingtin interacting protein 1)
- PRAME (PRAME nuclear receptor transcriptional regulator)
- RGCC (regulator of cell cycle)
- IFITM1 (interferon induced transmembrane protein 1)
- ASPN (asporin)
- SLC39A6 (solute carrier family 39 member 6)
- THBS2 (thrombospondin 2)
- SERPINE2 (serpin family E member 2)
- BCHE (butyrylcholinesterase)
- ITM2A (integral membrane protein 2A)
- FAM50A (family with sequence similarity 50 member A)

Down-regulated or lower (82):
ADO AHNAK AURKA AUTS2 BAMBI CAMK2N1 CCNF CCR7 CDCA4 CDKN1B CEBPB CHIC2 DDIT4 DHRS2 DKK1 DNAJB1 DUSP1 EIF5A ENC1 FASTKD5 FN1 GATA2 GSPT2 HERPUD1 HES1
ID2 ID3 IER2 IER3 IER5 IGHM KAZN KLHL21 KLK10 KLK5 KLK6 KRT14 KRT23 KRT6B KRT7 LDLR MAFF MARCKS MAT2A MCL1 MTSS1 MYC NET1 NFIL3 NFKBIA
NR2F6 NUP62 NXT1 OPN3 PEG10 PLK1 S100A7 S100A9 SAP30 SCEL SERTAD2 SINHCAF SLC30A1 SLC7A1 SLPI SMAD7 SNAI2 SNAP25 SOX9 SPEN SYNE3 TACSTD2 TBP TBX3 TFAP2C
TGIF1 TIPARP TM4SF1 VEGFA WEE1 ZFP36L2 ZNF22
